Organism: Homo sapiens
Source: Harmonizome dataset Carcinogenome Chemical Perturbation Carcinogenicity Signatures
Set type: small molecule perturbation
Association: gene-small molecule perturbation associations by differential expression of gene following small molecule perturbation
Measurement: gene expression by L1000 assay

Increased expression (1000):
TENT4A, FUT1, IL1B, GHR, PTGS2, IFNAR1, CIAO3, DFFA, PPP1R13B, NOTCH1, PSMB10, SHB, CAPN1, MMP2, UBE2L6, PLP2, ARL4C, H2BC21, TRIM13, MAMLD1, SH3BP5, DYRK3, CCL2, CPSF4, SLC27A3,
EDN1, BUB1B, NFKBIE, PRKX, FBXL12, BPHL, TERT, SMIM40, CAB39L, RAB21, FAIM, TCEA2, BZW2, STX4, PIK3CA, TRAPPC6A, CYB561, PTK2B, E2F2, NIT1, STIMATE, SNX7, MLLT11, IFT22, CBR1,
SOCS2, TESK1, UBQLN2, TSC22D3, ALAS1, SPATA7, FAM246A, PLA2G4A, PLSCR1, CDPF1, JCAD, KIF26B, TFAP2A, ZBTB3, GFOD1, PRR15L, LOXL1, C5AR2, PEX11A, TIMP2, NR1H2, MMRN2, FGFR2, ADIRF, DNM1,
RAB11FIP2, CCNA1, SLC9A3, APOBR, FGF18, MOCS1, PRRG3, FZD1, EGF, GPR45, THSD4, MSRA, RFNG, BAMBI, PCLO, KDM5A, EPHA3, HTRA1, FRMPD4, GPC1, CLDN14, CCDC92, CAMSAP2, DOC2A, STK10,
RAC2, HDGFL3, PROP1, CEBPZ, CEBPD, FEZF2, TBXA2R, NOL3, SLC27A6, ZFR2, C2CD2, MYLK, DNAH2, CBR3, PIK3R5, GDAP2, ARMCX4, CEP41, P4HTM, AP3B2, SYP, MIMS2, PRKCH, ZNF362, CTSD,
RGCC, ELMO3, RBPJL, PRSS16, FAM204A, OR2C1, SQOR, EMC10, CDC45, TDRD12, ICAM5, HSPA1A, GNAT2, ARHGAP28, H2BC12, ATP11B, HUNK, CA7, CPLX3, COQ8B, EMX1, DNMT3A, HCN4, PTPRC, H1-2,
ARHGAP8, AIPL1, CD200R1, ACVRL1, B3GALT4, ADGRE5, UNC13A, GADD45A, GPER1, ONECUT1, IFT38, DUSP4, FGF23, KCND1, CCRL2, FGF5, TLR3, PCDHGA11, OR2B6, IGFBP3, NMBR, SLC22A2, ITGA5, PTPN1, ZNF257,
ANXA1, GPATCH2L, KIAA1614, EMP1, OR10H3, PTK2, TAF1B, EPN3, NEUROG1, RFTN1, CNGA1, CTBP2, WRNIP1, MAP7, GPR75, NEUROG3, ARMCX5-GPRASP2, TM6SF1, CACNA1C, MAGIX, EFCAB6, PRKAG2, CCNF, GPR50, CDHR5,
KCNA10, KLF8, OPN1MW3, NTRK1, ARHGAP22, TAS2R3, RNF115, PSME3IP1, RAPGEF1, PHAF1, ZNF221, SBDS, PREX2, PTGIR, CASP10, INSRR, CALHM2, SLC34A1, TBX1, GHRH, PMAIP1, PRAMEF10, TRHR, DOT1L, LINC02854,
MUC1, ERC2, SCN4A, GABRG3, KIAA0513, RRH, PLA2G2F, TRIM49B, TAS2R9, CHD6, HAO2, CABYR, BSN, PPEF1, LYN, APOL5, ZNF613, RAG1, LOC124900193, AGAP2, GPR27, ZNF235, GNAT1, RAI14, ANGPT2,
GBX2, CCR9, CHRNB4, CNTN5, EMILIN2, FOSL1, PAX4, LMAN1L, SLC24A4, HTR3B, GNRH1, HS3ST2, IRAK3, FRMPD1, MTNR1A, RFX3, CAPN11, CALM3, BHMT, MOK, TBX5, NCS1, ETS1, AMELY, EID1,
CYSLTR1, H3-4, ADRA2B, FOXB1, BTNL2, EPN2, HTR1E, GABRR1, ZNF514, CLDN7, KCNJ14, TAS2R4, KITLG, USP53, STYK1, NT5E, FSCN2, SYN1, USH2A, RUSC2, GRIN2B, PID1, ANKS1B, USP7, CHN1,
ALX3, IRF6, SCN8A, ZNF234, YPEL5, ZNF589, NEUROG2, TBC1D30, CNTNAP3B, ARHGAP11A, KIF24, H2BC17, PTPRR, SLC6A3, TAS2R16, PAX1, RGPD1, FSHR, NHERF2, VN1R1, PLPPR4, CHST4, RTL10, PDE6A, IMPG2,
NALF1, EML1, KCNH6, CA4, PDE6H, MC3R, HERC6, PLCH2, TRIM36, POU6F2, HABP2, LMX1B, KCNK5, CDKL1, BRS3, CLEC5A, KCNB2, LRIT1, SYN2, ROBO3, BTC, FLT4, ECM2, FGD6, MAPK12,
CABP2, TMEM143, SLC17A4, GALR2, MGAM2, ATP2B3, COL8A2, RHBDL1, GBA3, ALK, PTPRF, GPR176, CD9, OR5I1, SPIDR, GJA5, GRIN2A, RNF186, AANAT, A4GNT, AJAP1, LAMB4, SOX2, CRX, GJD3,
MYBL1, RPGR, KIAA0319, PTTG2, ST3GAL5, CACNG3, PTPN4, DBF4B, POU4F3, H2BC3, MEST, CALCRL, OMD, MSR1, DYNC2H1, QPCTL, CALB2, SEMA3E, ADAM21, GJA9, TACR3, GFM1, TAF5L, GNL1, MAP7D3,
IL36R, GHSR, PRDM9, ZNF155, MC5R, FOS, KIFBP, CCDC57, SRI, VGLL1, TAAR5, MTFR1, RNF17, ATOSB, SPIN2A, NPHP1, NTNG2, PRX, SLC17A7, DIPK2B, JHY, GJB5, EYA3, UBE2W, OPN1SW,
NPY4R2, PRKG1, SOX18, KCNJ5, OSGIN2, GRIK4, ZNF395, TRHDE, UGT1A8, GUCY2F, ARMCX1, RASL10A, CMKLR2, SNAP29, ADAMTS20, NRDE2, PRKCI, ZBTB5, PELI1, ATG10, PFKFB3, OMP, IKBKE, ZNF471, P2RX3,
EXD3, IFT70A, MMP13, BCO1, NEU2, EDC3, OPCML, LPAR2, LRRK1, KCNH1, H2BC15, CPNE6, MRPS18C, STXBP5L, SRD5A2, KIR3DL1, FABP6, CPLANE1, PKD2L2, PCDHA3, KIF5A, KLHL1, MYCT1, VSX1, SLFN12,
SIGLEC9, TEX13A, PTCD2, ST7L, KCNAB1, POM121L2, PTPRN, SPATA31A3, KCNQ4, CRYBA4, IQGAP1, POLR3C, GTPBP10, KCNA1, RAG2, EMX2, ESM1, LINC02210-CRHR1, STARD8, COL1A2, RPS6KA6, CABP5, EPS8L1, ANO2, RPS6KA2,
ADCYAP1R1, DHDDS, CHRM2, SEC14L4, HSFX2, SLC9A2, DOK5, SPINT4, TULP2, POU3F4, GPR4, SCN2A, MYOZ3, SYT13, EPHB1, ECHDC3, P2RY4, SLC28A1, COLEC10, GAS6, MAPK11, ZNF35, PRMT8, TBCEL, KRTAP2-3,
DGKB, OR3A1, NOX3, PRSS12, HCRTR1, MMP24OS, BACE2, TULP3, GCNT4, WDR47, RPGRIP1, TDRKH, CCL1, STC1, CRYBA2, SCN10A, B3GALT5, FOXP3, SSTR4, SEMA3D, EN1, CHAC1, XPNPEP3, SLC19A3, ZNF225,
NXPH3, TMLHE, PACC1, GABRQ, DUSP11, CCDC121, TIMM50, RIPK4, IFT54, FAABTP, ADCY10, SSTR3, GNRHR, FFAR3, CDC42EP3, OR3A3, ZNF345, RGL4, ZNF112, FETUB, SLC5A12, BMP10, JAG2, ADCYAP1, NR5A1,
SERPINE1, ATP6V1B1, CHRNE, MMP24, PSPN, TCEANC2, SLITRK2, SDK2, PARP11, DNAJB5, S1PR2, MLLT1, TNFRSF11A, EFR3B, TFDP3, BAD, ST8SIA3, SEMA7A, PRKCQ, OCM2, FCHO1, CTNND1, RTN2, NME8, OTOR,
BGN, SLC15A3, RASL11B, OR2B2, IKBKB, AVPR2, FBXL18, NPDC1, SPATA17, FRK, NPVF, CRHR2, ANKH, COL8A1, WNT5B, PDZD7, PRKCE, ADORA3, RORB, GSTT4, GRIK1, EML3, ZBTB39, RTL8A, B3GALT1,
GPR63, ARPIN-AP3S2, OR10H1, LOC107987479, RRS1, ADGRG1, ZNF749, SEMA6B, ZNF132, IMPACT, DUSP21, KIRREL1, CSF1, GJA3, EDN2, TEX30, GABRA4, EXTL1, CCDC30, HTR7, ZNF440, PLAUR, VAV3, OR3A2, PITPNM3,
ARHGEF15, ZNF639, TREH, PLEKHF1, CACNA1E, ASCL3, EIF5A2, SYNDIG1, RNLS, ADRA1B, DCUN1D4, LRRC49, BTBD7, ARID5B, KRT37, FMNL3, DNAI4, RAD51, SHC3, SCRT1, UCP1, SLC30A4, PDE12, POU1F1, PLS1,
DSCC1, FGF7, TRPC7, RAD21L1, MAGEB3, ANKRD6, PARP6, GK2, CEP97, TES, CEND1, RPL39L, DOC2B, DRP2, ADAMTS7, ANGPTL3, TLX2, IQSEC2, SPACA1, IL1R1, PCDHGA9, ZNF343, VEZT, B3GALT2, CCT8L2,
MAGEC3, PTPRT, NHERF4, LGALS13, SIGLEC8, ALOXE3, OTUD7B, NR2E3, ODAD2, MSLN, LOC102725023, UFD1, RPGRIP1L, EFHC2, ACE, PRDM5, TNFAIP8L2-SCNM1, PHF13, LHX6, E2F1, ZKSCAN3, CCL7, ABCC5, RIMBP2, HLX,
LUZP4, LGI2, TEX12, HSPB3, EMCN, KIAA0408, OR7A10, MLNR, ZNF81, NPBWR2, SIX3, NRG1, PRH1-TAS2R14, MNS1, SCN3B, KRT12, SHOX2, LTB, CETN1, GJB4, DNAAF3, GATA3, AFAP1, CYP4B1, ETV3,
CAMK1D, OR11A1, SLC6A12, ARNT2, AKT3, IKZF2, PCDHB1, DPYSL3, OR1E1, ZNF492, CRLF2, GLRA3, PCDHGA10, NDUFAF5, SEPTIN5, TAS2R7, SYNPO2, CFAP43, IFNA16, HTATSF1, MASP1, EFNA2, ZNF157, ADAM11, AVPR1A,
GPLD1, MMP27, WNT7B, EXO5, SNCG, PURG, PRKN, MILR1, PTGER2, ADRA1A, SSPN, ZSCAN26, BEST2, KRT83, SLC2A4, GRAMD1C, ELAVL2, PLSCR2, TAS2R13, LOC100652777, TCP11, NMUR1, CRYGA, LHCGR, H1-5,
ACAD10, TBR1, IFT88, COL19A1, ITGA8, LNPEP, SPAG8, ACOT13, PSG5, PEX5L, CCDC40, AOC1, NHLH1, KANSL1L, SAMD14, CSDC2, MKRN3, KCNAB3, GEMIN8, FKBP4, FOLR3, TEK, ZNF407, KRT35, KL,
TUFT1, CALCR, KRT3, TPH1, SCN11A, LILRB5, GAN, KLK15, LRRTM2, TIGD6, HOXD12, MSI1, TSPAN12, LPAR3, SPINT1, SARM1, SORCS3, DMTF1, THAP10, OVOL1, SCIN, EPB41L5, NACAD, GPR173, CNGB1,
ZNF215, INHBA, HOXC5, ZNF141, IFT140, PDE5A, H2AC4, LDHB, BRSK2, ZNF549, PRRG4, WNT7A, GRB7, ADAM30, GPR161, KMT2D, POLR1E, SLC22A13, PDE6C, KIAA1549L, H2AJ, EFNB3, BNC1, ANXA11, CDKL5,
CHRM5, SSX1, PHF24, PLA2R1, ORAI2, ZNF354A, HID1, PLEKHH3, EMSY, SNAP25, GLRA1, TRIM46, RTF2, ENTREP2, GRAPL, SH2B3, ZNF80, HOXA2, HOXB1, GUCA2B, AICDA, MCHR1, IFNA5, KANK3, NTN1,
TP53AIP1, RBM8A, PCDHGA1, PDE11A, CDADC1, TMEM204, FBXW10B, GPR85, CUBN, RAI2, SLC6A5, COL4A1, CELSR1, ARHGEF4, TREM1, FAM234B, SPICE1, HTR2A, WNT6, RNF122, UPB1, RIC3, TSPYL5, RHEX, CDK5R2,
KCNJ1, TMEM212, NOVA2, PPP2R5E, PAOX, NABP1, GUCY2D, IL37, HPSE, DOP1B, DLK2, OVOL3, PDHA2, MEAK7, HOXB8, ASMT, HEMK2, OR1A2, PCDH11X, TFDP2, TAGLN2, HOXD3, RAMP2, DBNDD2, RHBDF1,
GPALPP1, FABP3, SOX1, GPR12, NECTIN1, AKAP5, NKX6-1, DNAJC28, SNX13, TNP2, PPM1E, PCDHGA8, ZBTB6, STX2, TNFRSF1B, REL, PCDHA2, VAMP1, ADAM8, NTF3, LIFR, S1PR5, KIR2DL4, INA, ZNF180,
SLC7A4, HTR6, DENND1B, MYH15, GPR37L1, KNL1, SLC5A2, KATNBL1, MYH4, SAYSD1, CASR, ZNF682, CACNA2D1, FOXH1, CLIC5, DGKA, MUC2, CDH9, GPR25, IFT74, GP6, CYLC1, JPH3, IFNW1, RANBP17

Decreased expression (789):
B4GAT1 ETFB SKIC2 SLC5A6 KDM3A INTS3 CD320 THAP11 CNDP2 LBR RFC2 ARFIP2 ENOPH1 PGM1 TIMM9 PUF60 NNT ZDHHC6 MRPS2 CASC3 C5 PCNA PLEKHJ1 HSD17B11 GAA
GALE SLC2A6 PROS1 ABCF3 BDH1 PEG10 PCCB LRPAP1 CDC20 RPIA GOLT1B STAMBP C2CD5 CEBPA TCERG1 HMGA2 TXLNA GLOD4 STK25 CDC25B ASCC3 PSRC1 SPAG4 ADI1 SEC61A1
TSPAN4 TCTN1 ANKRD10 TOP2A EPB41L2 DAG1 BCL7B TMEM248 FASTKD5 ABL1 RRAGA AKR7A2 PLOD3 HYOU1 NT5DC2 HMG20B IDH1 CARMIL1 AHSG PYCR1 HMGCS1 ATP1B1 DSG2 MBNL3 TATDN2
DYNLT3 TRAPPC3 BUD23 ITIH2 PUM2 TLE1 HERPUD1 PIP4K2B CDK4 PSMD10 PCBD1 CCNA2 SNX6 NFKBIA ADO NISCH CYTH1 ABCB6 SLC35F2 MLEC SUZ12 MRPL12 PIK3R4 GMPPA CHMP4B
TARBP1 ASPSCR1 APOH MORF4L2 SLC7A5 GDF15 AFG3L2 NIPSNAP1 RPN1 CASP3 KDELR2 HACD3 FBXO7 APOA2 DHRS11 ATP6V0B NCK2 ELAVL1 TBC1D3G CST3 PEBP1 TIMM13 IQGAP2 NRIP1 TLCD3A
GNA11 MYC BST2 GNAS LYPLA1 PHGDH UTP20 SLC35B1 CTSC PRCP VAPA GLB1 IST1 TGFBR2 PM20D1 RBBP4 CDK1 RCC1L PSMG1 TWF2 EED AGMAT ATP6V0E2 IGFBP1 CRYZ
ATP1A4 RELN PLIN3 PPIC RNF220 LDHD EIF4H STUB1 PLK1 IFRD2 PPP2R3C TFB1M PSME1 NAP1L4 SEC23A SEC13 KRT10 HDAC2 AMBP LYRM1 TMX1 APOA1 UBP1 ZNF556 CLTC
BCAS3 ICAM3 CMC2 SRMS MYDGF FDFT1 ANXA7 GPATCH8 EAPP FOXO4 ALG6 ANKRD17 DHRS7 GRWD1 IBTK NELFB MGST2 FGA SOAT2 PUM1 PPP1CA MRPL3 GET1 STMN1 STAT1
NPC1 PLOD1 CCT4 SACM1L TESC EIF4EBP1 CCT7 FGL1 DCK ALDH18A1 POLR1A GTPBP6 CDK6 PKIG COCH ANO10 PTGES3 GOLPH3 XPO6 RAB7A CAPN7 FKBP3 SRP54 RBM14-RBM4 COG4
CPVL SLC19A2 CTSH COPB1 LOC124907782 UBE3C ODAM PIP4K2A YIF1A KDM1A GNPDA1 YTHDF2 KIF2C HPD APOC3 PAAF1 GABPB1 LAGE3 PDIA5 CHPT1 FASTK HACD2 PLEKHB1 RPS6KA3 OAZ1
P4HA2 SEMA3B RNMT HDAC1 BLCAP PRDX4 SERBP1 LSM4 PRKCZ POM121C COG7 RPS26 HNRNPA2B1 PMF1-BGLAP SULT1A2 MARCKSL1 USP22 ACOD1 JADE1 SLC25A13 TARS1 DNAJA3 COMMD3-BMI1 AUH CCDC86
EML4 OXSR1 TMEM106C PRR7 MPZL1 BATF3 ASAH1 MSX1 VAT1 MRPS16 BTN3A2 SRSF8 P4HB FGG APOB SERPINC1 PSMD3 FGB LSM7 ERO1A NONO KDELR1 DCPS PRKAR1A ABCE1
MTTP ERP29 NPC2 TNFRSF10B LANCL1 DUSP6 CTBP1 CHKA NUP210 SRSF9 MAP2K2 SOBP ZCCHC8 DHRS2 PRPF39 SMYD5 WDR82 OLA1 MKRN2 NUP43 PGAM4 TOP2B CNIH1 SLC6A14 PTPN12
GPD1L FGFR4 PRPS2 SERPINA3 ZNF586 ACAA1 PLA1A PDIA6 UGDH RNF4 PTBP1 NAGPA IDE FIS1 NUDCD3 ACOT9 DBF4 GPC3 VKORC1 NEDD8 ZNF593 SLIT2 SSUH2 ARPC1A MGA
CRTAP SPCS1 SCAF8 SNX5 TMEM135 VDAC2 CCT3 PCM1 ISOC1 TXNDC5 MTERF3 ARF4 POLR3D SNX17 TIMM10B SSR1 WDR1 NAV2 HNRNPR POLR2G CDKN1B SEMA4D TMEM147 CBX3 SRPRB
CHPF2 CCL21 NOC3L NR2F6 TNFRSF21 MSL2 MARCHF7 EZH2 XPO1 EMID1 AKT1 POLA1 DHCR24 MSL1 EHBP1 SEC24A JTB CDKN3 DNAJC10 ERH FBF1 CNPY2 AKAP8 ZCCHC24 TUBG1
RPS6KB1 RNPS1 CERS1 COL9A3 SLC4A2 SLC2A8 HNRNPM RPP38 NUP133 USP6NL ERBB3 SDHB TTC27 RPL23A MID1IP1 LHPP CRLF1 LRRC20 HSPD1 ARPP19 AHCYL1 RTRAF FNBP4 HNRNPDL UBE2E1
RPS13 USP1 RPL41 YTHDF3 CHMP6 PIEZO2 STX18 SH3D19 COPZ1 SCAMP4 NUP54 PEX10 GNG7 RPS15 SELENOF CD151 BNIP3 RBP4 TEX264 TBC1D4 ELOVL6 CASP7 CARM1 LPGAT1 U2SURP
GLT8D1 MUL1 DAZAP1 MRPS7 TIA1 PPP2R2A PYGL SRSF2 RETREG3 MEAF6 RPL32 GAS2 RPL36 RPS27 MRFAP1L1 SEC16A TENT5C DDX19A RPS15A PRNP SMCO4 MED28 EMC8 RHEB MTO1
GCSH SPHK1 NEK9 RPS27L RPS17 GMDS RALGDS COLGALT1 GALK1 ZNF207 H2AZ1 MSMO1 SULT2A1 ZMPSTE24 GAMT YTHDC1 PECR ZBTB35 BZW1 RPS4X PITX1 OXSM IPCEF1 ETV4 RPS18
COQ2 CDKN2A MEMO1 LARS2 PIGG ARGLU1 CYP51A1 COPG1 LGALS3BP ANAPC5 CCL19 SIAH2 GFPT1 CSTF3 CCNL2 DDB2 DONSON SUB1 GPX3 EPRS1 EIF2S3 RPS3A HNRNPH2 AARS1 COASY
MAPK6 RPS6KA1 IL32 PRMT3 CDC34 PPID SAA4 IGF2BP2 TOR1AIP1 METTL9 SNRPB FOXA2 GTF2I ASNS ALG8 PPP4R3A NBPF3 TRAM1 G6PC3 RPS10 CLIC4 RPS2 CENPA TOMM70 TM9SF2
CBFB PGAP2 NUDC PFAS RHOT1 CCNB1 BECN1 SRC ITPA RPL7A FAM50A G3BP1 BABAM1 CPB2 PPIA EIF5 EEF1A1 MYCBP RPS8 CLIP2 TMED5 PMPCA HS2ST1 NPY PPT2
RCOR3 MAP3K4 E2F6 SPDEF COMMD1 LRRC40 PSME2 MAT2A CTDSP1 IGFLR1 EMC6 INPP5A MTA1 BLMH ZDHHC18 PRMT1 LYZ TXNL4B TOP1 NDUFS5 HDAC3 NPEPPS TPCN1 PNPLA6 SERPIND1
PSMB3 GATB MAGED1 USP14 MACROD1 NANS ASGR1 CALR FSTL3 RPS29 SPTLC1 ARCN1 ASF1B UQCR10 ABCB4 SCRIB PIP5K1B MAPK1IP1L FN3KRP CENPX HSPA5 POLR2I HLTF DDX42 TFDP1
RPLP0 ACSS3 MTDH HMGB2 VDAC1 SMIM10L1 RBBP7 S100B ZZZ3 RPN2 TM9SF4 MRPL23 CCDC90B PDIA4 SF3B5 SEC31A TMEM208 PLCG1 BHLHE40 CENPB TF CKS2 NPR2 ASGR2 TSPAN14
SYNGR2 MRPS35 SERPINH1 KHDC4 PCBP4 ACSL3 TRAPPC12 FAM168B RNPEP ZNF274 EIF3B ZNF443 ACIN1 RPLP1 TTC38 CPNE1 JPT1 IARS1 QPRT CDA CLUH ERBB2 SLIRP ACTG1 KYAT3
THOC7 LOC112694756 SHMT2 RFX7 HNRNPF PLCXD1 RPS12 WDR12 PRDX1 SUCO FXN SRSF3 NDUFC1 HHEX RPS27A MICALL1 IARS2 FABP1 HEXIM1 SLC37A4 LSM2 KRT8 PTS YARS1 FCHSD2
OSBPL9 GTPBP8 SLC39A4 TUSC2 STAT5B RPL30 TMEM115 CX3CL1 NUP98 NFIL3 YRDC ANXA3 UAP1 RPL27 FBXO11 RBM7 PLP1 RPA3 SSR4 FAM53C RPS23 HEATR3 ATP13A2 ELOVL2 RETSAT
SLC25A46 RPP30 SMARCA4 SERPINA7 ZNF76 LOC107986346 OTUD3 FAAP100 ATP5MC3 RPL21 UBE2E3 ZNHIT3 ASXL2 GNB2 JARID2 NOP56 DUSP9 DTYMK CTR9 ELL2 CALU EEIG1 ATIC UBE2M GORASP1
SCCPDH NGLY1 SPTBN1 GOLGA8A THRAP3 C1GALT1 EDF1 AAR2 DKK1 MALT1 DCTD CHCHD3 SEC23IP TUFM ABHD14A COL4A5 PSMA3 DCXR SLC52A2 MRPL17 CH25H NARS2 GRSF1 LRRC47 ZBTB11
YBX1 DYNLL1 SEPHS1 LRIG1 VMP1 ZNHIT6 RPL7 ATP6V0C LONP1 CETN3 ATP7B PPM1H COA3 ADNP2

Gene set: CRCGN014_HEPG2_24H:L18
2-[(1,1,2,2-tetrachloroethyl)sulfanyl]-3a,4,7,7a-tetrahydro-1h-isoindole-1,3(2h)-dione 20.84 um perturbation at 24 h in HEPG2 (Carcinogenome)
